Organism: Homo sapiens
Source: Enrichr library LINCS L1000 Chem Pert
Set type: genes differentially expressed after treatment with a drug or compound
Resource: https://clue.io/

Up-regulated or higher (169):
ABCA1, ACAA2, ACOX3, ADAMTSL3, ADAR, ADCYAP1, ADH5, AGGF1, AHCYL2, AKR1C3, AMACR, AMPH, ANKRA2, APOE, APOO, ARF3, ARHGAP12, ARHGAP32, ARID4B, ASB4, ATP1B1, ATP2B1, ATRAID, ATXN10, BHLHE40,
CA12, CA3, CA6, CALCOCO1, CAPG, CASC3, CCL25, CCND2, CCNL1, CDC40, CEP68, CFH, CHAC1, CLU, CNTNAP2, COPS7B, COPS8, CPLX2, CRX, CTBP2, CUL9, CYLD, CYP1A2, CYP2A6, CYP3A5,
DAP, DCAF7, DCTD, DDB2, DDX28, DICER1, DMXL2, DPM2, DPYSL3, EDEM3, EEF1E1, EFNB2, EHBP1, EI24, ENDOU, ENSA, EPHA3, ETV2, FDFT1, FOSL2, FOXL1, FOXN1, FYN, GDF10, GFRA2,
GYS1, HFE, HGH1, HINT1, HLA-DRB4, HSPH1, HTR5A, HUNK, HUS1, IDH3B, IDS, IDUA, IGHM, INO80B, INVS, ITGB1, ITGB1BP1, ITGB3BP, ITIH4, JAG1, JPT2, KAT7, KDM4A, KHDRBS3, KLHL26,
LIG3, LIMCH1, LINC00588, LOXL1, MAB21L1, MIA2, MLEC, NEU2, NOSIP, NOTCH2, NR2F6, OSBPL7, PDLIM4, PGAM1, PGRMC1, PKP3, PLPP1, PLSCR3, PNP, POLE2, POLR1HASP, PPP3CA, PPP6C, PRAF2, PTGES,
PTK2B, RAC2, RAD50, RADX, RASGRP2, RBM42, RHOV, RLBP1, SDHAF1, SH3BP5, SLC25A13, SPACA9, STK38, STX1A, SYNRG, TAF1A, TBC1D1, TBPL1, TFEB, TJAP1, TRIM13, UBQLN2, WASHC3, WSB1, XPNPEP2,
YME1L1, YRDC, ZNF329, ZNF783, ZNF83, ZNF839, ZNF84, ZNF93, ZNHIT1, ZNRF4, ZP2, ZPBP, ZRSR2, ZSCAN12, ZSCAN16, ZWINT, ZYX, ZZEF1, ZZZ3

Down-regulated or lower (159):
STK25 HOXA4 DCAKD AHNAK FER1L4 ICAM3 GNPTAB FLAD1 TP53 CALCRL CDH18 SHB FKBP1A TPD52L2 ARL1 FGF18 GJB5 FGFR1 PUM2 AP3S2 CEP68 TBC1D31 ELAVL1 ACTL8 GTF3C3
CAPZB ANKRD13C-DT FGFR2 ASGR1 EIF4EBP1 GRM4 EPB41L1 GPR15 BTBD7 CDK9 ASPH ABCD1 NPY4R UTP25 BMI1 FEZ2 PPP1R15A PSMG1 MAP4K4 LSR NFKB2 TFDP1 ADAM5 ACRV1 RPS6
GFI1B ACTR5 GUCY1A2 ANXA2P3 KIAA0753 TMEM267 COCH DNAJC4 ARMC9 GFER HAO1 UFM1 GALR3 DHX29 GNAO1 ADIPOQ NENF ST3GAL5 AKR1C1 CASP2 CD7 CAPN2 CALD1 ALPL CLN5
NRIP1 CDC14B DGKA ESYT1 HTRA1 ACTG1 ASCC3 ABHD2 CLDN7 CCNB2 HPRT1 GDI2 HNRNPL BECN1 DCAF8 ETNK1 ARPP19 ARNT CHIC2 IGFBP3 CASP10 DLG1 CALR WDR83OS EID1
CPNE6 GM2A GABPB1-IT1 TUBB6 EFCAB14 OXCT1 ABCC3 ATP6V1D CCNF IFNA2 KIFBP TNFRSF21 IL1B ELK4 IHH CARD10 CYP17A1 DZIP3 ATF4 CD164 DTX3 NT5DC2 ARF1 PSMB10 ACOX1
GOLGB1 FXR2 CERS2 RPS6KA1 ETV4 WIPF2 GIPC1 TAF7L STAT5B CRYBB1 SKP1 ATM ZMYM2 ANPEP EIF3A GAP43 DEGS1 HIF1A CDC25A TOR1A DDX54 CHTOP DOK2 ALOX12 GGA3
GRSF1 IKBKE DBT FH GABBR1 DSP ASTN1 ARHGAP35 BTG2

Set: CPC018 MCF7 24H-dorsomorphin dihydrochloride-10.0
